Organism: Homo sapiens
Source: Enrichr library Proteomics Drug Atlas 2023
Set type: proteins whose abundance changes after treatment with a compound
Resource: https://www.nature.com/articles/s41587-022-01539-0

Up-regulated or higher (150):
ABCD1, ABCD4, ABHD3, ABHD4, ACSS2, ACVR1B, APLP2, APOB, APOE, ASPHD2, ATP13A2, B4GALNT1, BAG1, BMP4, BMPR2, CALCOCO1, CALCOCO2, CCPG1, CD63, COQ8A, CYP24A1, CYP4F11, CYP4F22, CYP51A1, DHCR7,
DIPK1B, DNAH5, ERG28, ERN1, F5, FADS1, FBXL20, FBXL8, FBXO10, FDFT1, FGFBP1, FGFR4, FKRP, FTH1, GCLC, GDF15, GINM1, GRAMD4, GRN, H6PD, HAS3, HBA1, HMGCR, HMGCS1, HMOX1,
HSD17B7, IDI1, IFITM3, IFNGR1, INPP5J, ITM2B, ITM2C, JAK3, KCNN4, KPTN, LAPTM4A, LDHD, LMBRD1, LPIN1, LRIG2, LRP11, LSS, MAP1LC3B2, MLXIPL, MPZL2, MSMO1, MSRB2, MVD, MVK, NBR1,
NCOA4, NDFIP1, NDFIP2, NEBL, NOMO1, NPC1, NR4A2, OSGIN1, P2RX4, PAH, PBXIP1, PCMTD1, PCSK9, PDCD4, PDE5A, PER2, PEX26, PLCD1, PLEKHB1, PMS2, PRF1, PRXL2A, PSAP, PTPRS, PTTG1IP,
RBCK1, RBL2, RETSAT, RMDN2, RNF145, RNF149, SASH1, SCD, SEMA3B, SEMA3C, SLC16A6, SLC29A2, SLC38A2, SLC43A2, SLC7A11, SLFN5, SMG1, SPPL2A, SPPL2B, SQLE, SQSTM1, SRXN1, ST6GALNAC4, STYK1, SYTL1,
TAX1BP1, TGFBR1, TM7SF2, TMC4, TMEM106B, TMEM185B, TMEM231, TMEM248, TMEM59, TNFRSF10B, TNFRSF10D, TNFRSF1A, TNFSF9, TPPP, TRIM2, TRIM39, TRPM7, TSNARE1, TSPAN15, TSPAN3, TTYH2, UBL3, UGCG, VGF, YPEL5

Down-regulated or lower (147):
- KIF18A (kinesin family member 18A)
- FBXO5 (F-box protein 5)
- SGO2 (shugoshin 2)
- H3C1 (H3 clustered histone 1)
- NT5E (5'-nucleotidase ecto)
- PIMREG (PICALM interacting mitotic regulator)
- AURKA (aurora kinase A)
- SEZ6L2 (seizure related 6 homolog like 2)
- CPA4 (carboxypeptidase A4)
- ECE1 (endothelin converting enzyme 1)
- ZUP1 (zinc finger containing ubiquitin peptidase 1)
- PVR (PVR cell adhesion molecule)
- SUV39H1 (SUV39H1 histone lysine methyltransferase)
- ESPL1 (extra spindle pole bodies like 1, separase)
- SELENOW (selenoprotein W)
- CLSPN (claspin)
- CCNA2 (cyclin A2)
- RAET1G (retinoic acid early transcript 1G)
- GRHL1 (grainyhead like transcription factor 1)
- LRFN4 (leucine rich repeat and fibronectin type III domain containing 4)
- SORL1 (sortilin related receptor 1)
- RAD54B (RAD54 homolog B)
- KIF20B (kinesin family member 20B)
- F3 (coagulation factor III, tissue factor)
- BUB1B (BUB1 mitotic checkpoint serine/threonine kinase B)
- CENPF (centromere protein F)
- CCNA1 (cyclin A1)
- UCK2 (uridine-cytidine kinase 2)
- SMTN (smoothelin)
- TACSTD2 (tumor associated calcium signal transducer 2)
- ZNF367 (zinc finger protein 367)
- VSIG10 (V-set and immunoglobulin domain containing 10)
- G2E3 (G2/M-phase specific E3 ubiquitin protein ligase)
- FBXO31 (F-box protein 31)
- PPP1R15B (protein phosphatase 1 regulatory subunit 15B)
- VSIR (V-set immunoregulatory receptor)
- CD59 (CD59 molecule (CD59 blood group))
- MKI67 (marker of proliferation Ki-67)
- PDSS1 (decaprenyl diphosphate synthase subunit 1)
- PHLDB2 (pleckstrin homology like domain family B member 2)
- MKLN1 (muskelin 1)
- SEMA7A (semaphorin 7A (JohnMiltonHagen blood group))
- SNX3 (sorting nexin 3)
- PSRC1 (proline and serine rich coiled-coil 1)
- TOPBP1 (DNA topoisomerase II binding protein 1)
- CDC6 (cell division cycle 6)
- PRELID3B (PRELI domain containing 3B)
- SACK1D (scaffolding CK1 anchoring protein D)
- ZRANB1 (zinc finger RANBP2-type containing 1)
- CEP72 (centrosomal protein 72)
- CENPE (centromere protein E)
- SHCBP1 (SHC binding and spindle associated 1)
- GMNN (geminin DNA replication inhibitor)
- DLGAP5 (DLG associated protein 5)
- CTNNAL1 (catenin alpha like 1)
- CDCA2 (cell division cycle associated 2)
- CDKN3 (cyclin dependent kinase inhibitor 3)
- TOP2A (DNA topoisomerase II alpha)
- TNIP2 (TNFAIP3 interacting protein 2)
- BAIAP2 (BAR/IMD domain containing adaptor protein 2)
- KIF11 (kinesin family member 11)
- ARL4D (ARF like GTPase 4D)
- IL17RB (interleukin 17 receptor B)
- PRR11 (proline rich 11)
- KNSTRN (kinetochore localized astrin (SPAG5) binding protein)
- KIF2C (kinesin family member 2C)
- USPL1 (ubiquitin specific peptidase like 1)
- HMMR (hyaluronan mediated motility receptor)
- EXO1 (exonuclease 1)
- TK1 (thymidine kinase 1)
- CCNB2 (cyclin B2)
- ITGA5 (integrin subunit alpha 5)
- PLK1 (polo like kinase 1)
- KNL1 (kinetochore scaffold 1)
- RCAN1 (regulator of calcineurin 1)
- RFK (riboflavin kinase)
- TUB (TUB bipartite transcription factor)
- TRIM4 (tripartite motif containing 4)
- ANLN (anillin, actin binding protein)
- DEF8 (differentially expressed in FDCP 8 homolog)
- ABCF2 (ATP binding cassette subfamily F member 2)
- ITGB3BP (integrin subunit beta 3 binding protein)
- KIF22 (kinesin family member 22)
- ARHGEF26 (Rho guanine nucleotide exchange factor 26)
- TFR2 (transferrin receptor 2)
- SORT1 (sortilin 1)
- CDC20 (cell division cycle 20)
- RRM2 (ribonucleotide reductase regulatory subunit M2)
- CCDC138 (coiled-coil domain containing 138)
- SPAG5 (sperm associated antigen 5)
- UBE2C (ubiquitin conjugating enzyme E2 C)
- CCNB1 (cyclin B1)
- TTK (TTK protein kinase)
- PRKCH (protein kinase C eta)
- BIRC5 (baculoviral IAP repeat containing 5)
- BUB1 (BUB1 mitotic checkpoint serine/threonine kinase)
- CCNF (cyclin F)
- PROCR (protein C receptor)
- PIP5K1A (phosphatidylinositol-4-phosphate 5-kinase type 1 alpha)
- SPDL1 (spindle apparatus coiled-coil protein 1)
- SPC24 (SPC24 component of NDC80 kinetochore complex)
- PCLAF (PCNA clamp associated factor)
- RGS20 (regulator of G protein signaling 20)
- TPX2 (TPX2 microtubule nucleation factor)
- TNS2 (tensin 2)
- NEU1 (neuraminidase 1)
- SKA2 (spindle and kinetochore associated complex subunit 2)
- DEPDC7 (DEP domain containing 7)
- KITLG (KIT ligand)
- UBE2S (ubiquitin conjugating enzyme E2 S)
- GTSE1 (G2 and S-phase expressed 1)
- PES1 (pescadillo ribosomal biogenesis factor 1)
- SIRPA (signal regulatory protein alpha)
- AAGAB (alpha and gamma adaptin binding protein)
- ZMYND19 (zinc finger MYND-type containing 19)
- ASPM (assembly factor for spindle microtubules)
- CST6 (cystatin E/M)
- MRC2 (mannose receptor C-type 2)
- DEPDC1B (DEP domain containing 1B)
- AGAP1 (ArfGAP with GTPase domain, ankyrin repeat and PH domain 1)
- HYLS1 (HYLS1 centriolar and ciliogenesis associated)
- SYTL3 (synaptotagmin like 3)
- TPM2 (tropomyosin 2)
- NDC80 (NDC80 kinetochore complex component)
- SYDE1 (synapse defective Rho GTPase activating protein 1)
- ARG2 (arginase 2)
- ITGA6 (integrin subunit alpha 6)
- MTRR (5-methyltetrahydrofolate-homocysteine methyltransferase reductase)
- TRIM15 (tripartite motif containing 15)
- DDX11 (DEAD/H-box helicase 11)
- TYMS (thymidylate synthetase)
- LRR1 (leucine rich repeat protein 1)
- DUSP5 (dual specificity phosphatase 5)
- DUSP6 (dual specificity phosphatase 6)
- TBC1D14 (TBC1 domain family member 14)
- NTHL1 (nth like DNA glycosylase 1)
- KPNA2 (karyopherin subunit alpha 2)
- ARHGAP11A (Rho GTPase activating protein 11A)
- PBK (PDZ binding kinase)
- INCENP (inner centromere protein)
- MELK (maternal embryonic leucine zipper kinase)
- CNN2 (calponin 2)
- SUSD2 (sushi domain containing 2)
- MCPH1 (microcephalin 1)
- SLC1A3 (solute carrier family 1 member 3)
- TFRC (transferrin receptor)
- PTTG1 (PTTG1 regulator of sister chromatid separation, securin)

Gene list: KU-60019
